Gene set: 28d FUR
Species: Rattus norvegicus
Database: Enrichr library TG GATES 2020
Set type: genes differentially expressed in rat or human cells and tissues after a compound
Resource: https://toxico.nibiohn.go.jp/english/

Genes (93):
Abcc4, Abcc8, Acat2, Acsl5, Aldh1a1, Apex1, Por, Arl10, Arrdc3, Atp5if1, Atxn7l1, Bmpr2, Bysl, C18h5orf63, Ca2, Casp12, Ccnd1, Cirbp, Cpne8, Crybg2, Csgalnact1, Ctse, Cyfip2, Cyp4a8, Dguok,
Dph5, Efna1, Egr1, Elovl6, Enc1, Fabp4, Fam174c, Fam43a, Fmo1, G0s2, Galnt1, Gar1, Glyatl2, Grk5, Gsta3, Gstt3, H1f0, Hamp, Hey1, Hmmr, Hsd3b7, Hspa4l, Hspb1, Hykk, Id4,
Idi1, Igfbp3, Irs3, Klf10, Krt10, Lgals2, Lox, Lum, Map4k4, Mtmr7, Myc, Ndufaf4, Nek6, Nqo1, Nrg1, Nupr1, Osbpl3, Pklr, Pno1, Polr1e, Ppp1r14a, Prss32, Ptn, Ptprs, Resp18,
Rgs4, Scd, Scrn1, Slc22a8, Slc2a5, Slc35b1, Slco1a6, Spink1, Sqle, Steap3, Tfb1m, Tfrc, Tsr1, Uba5, Ugt2b34l1, Wwc3, Yars2, Zfc3h1
